Gene set: LY-294002-1168
Species: Homo sapiens
Database: Harmonizome dataset CMAP Signatures of Differentially Expressed Genes for Small Molecules
Set type: small molecule perturbation
Association: gene-small molecule associations by differential expression of gene following small molecule perturbation
Measurement: gene expression by microarray

Increased expression (95):
NR4A1 ZNF688 UBXN1 EPHX1 PTCRA ALDOB RUNX1 CTNNA1 PDLIM7 CDC25C ANK3 NCOA2 EVA1B TRA2A TRAIP TFEB KLF5 CRYL1 ABCF3 CYTH4 SMURF1 TAF13 GM2A CSF2RA ITGB7
CCT6B NR2F6 PDE4DIP FAM3A CBX5 DNAJB12 SEC14L1 TMEM94 STX7 NR4A3 ZNF250 PECR MVK JUND SULT2B1 PSKH1 TSC22D3 MYOF H1-6 RIN3 ZCCHC24 BNC2 SNAP25 PARD3 AHDC1
SLC8B1 THAP3 SCAI PI4K2A NCOA3 DAPK3 MAPT RASGRP2 SIRT3 HTT FCAR ATF6B MST1 MLLT10 CNTFR MXD3 IQCC OAS2 TPST1 INO80B ATP1B2 TCTN1 FGFBP1 UNC119 CILK1
CTC1 PIGO TGFB1 DSTYK H2BC4 KIAA0753 CCSER2 NMT2 ENTPD1 IFIT2 TMT1A DNAJA4 GDAP1 H2AC11 TPM3 KCNQ3 SLC35A2 ABHD5 OGFOD3 SOS2

Decreased expression (100):
ADAMTS1 AHCTF1 AKTIP ANKRD55 AP1G2 ATG4A BAP1 BATF3 BHLHE41 BOLA1 CA2 CBX4 CCDC69 CCL2 CCL4 CDKN1A CEBPE CEP70 CHAC1 CHST10 COLGALT2 CORO7 CSF1R CSNK1G3 DBF4B
DCUN1D1 DEF8 DHRS9 DNAAF2 DVL1 ENAH EOGT ERN2 F3 FCGR1A FCGR2B GNL1 GPNMB GPR22 GPR85 GRAMD4 HOPX HRAS IFI6 INHBE KCNA3 KCNK5 KLHDC4 KRI1 LGR4
LPAR4 LY75 MACF1 MAGEF1 MAPK12 METTL8 MOGS MS4A6A NBEAL2 NOL6 NT5DC3 OLAH PIEZO1 POLR1B PPP4R3B PRKCZ PRMT3 PTDSS2 PUS1 PUS7 RGS13 RHOBTB1 RNF121 RNF2 RPA4
RPL23AP7 SETD6 SHARPIN SLC17A9 SLC35F2 SLC38A6 SLC39A14 SLC3A2 TASOR2 TM6SF1 TMBIM1 TMEM165 TMOD3 TRAC TSR2 TWNK TXNDC15 WDR3 WDR46 WT1-AS ZEB2 ZMYM3 ZNF134 ZNF552 ZNF692
